# MGS887 Murine age4wk hindlimb laminin a2 deficient v WT GSE12049

Organism: Mus musculus
Source: Enrichr library SysMyo Muscle Gene Sets
Set type: genes differentially expressed in disease samples or models against controls
Resource: http://sys-myo.rhcloud.com/

Up-regulated or higher (165):
Ankrd10, Zdbf2, Tacc2, P2ry6, Slc15a3, Sfrp1, Otulin, Sln, Slc37a2, Bin3, Acss1, Bgn, Myom3, Csf2rb2, Hexb, Ppib, Cd44, Rap1gap2, Adam12, Rab31, Dlk1, Ms4a6c, Micall1, Sec16b, Angptl1,
Clec7a, Mmp2, Tmem176b, Osbpl3, Cyth4, Ankrd1, Wfdc21, Lsp1, Chrna1, Pamr1, Anpep, Ly86, Cstb, Gm9794, Fn1, Tubb6, Krt8, Vim, Adam8, Tcirg1, Thbs3, Tent5a, Eid1, Atp2a2, Tyrobp,
Ldlrad3, Egr2, Cers6, Cilp, Nnmt, Atp13a3, Mustn1, Dclk1, Mymk, Clec4a3, Adgrg2, Ctss, Ctsl, Thbs4, Rrad, Fxyd5, S100a6, S100a4, Rgs10, Mfap5, Csrp2, Dsel, Mgp, Tnnt2, Ttc9,
Arfgap3, Itga7, Lgals3, F2r, Plod2, Mymx, Lpxn, Actr3, Myh3, Pmaip1, Cd300lb, Cd14, Tmed2, Fibin, Anxa4, Flnc, Zc2hc1a, Ankrd2, Dync1h1, Cpne2, Agtr2, C1ra, Tmbim1, Fbn2, Nrap,
Enpp1, Myoz2, Serpina3n, Slc16a2, Plekho1, Lrp1, Col8a1, Mt2, Myo9b, Lst1, Rbp1, Fgfrl1, Hacd4, Timp1, Fat1, Man2a1, Mpeg1, Apobec1, Itgax, Tgfb1, Mvp, Dnm3os, Stk11ip, Postn, Ahnak2,
Snx7, Fndc3c1, Anxa7, Fcgr2b, Lyz2, Actn2, Sox11, Cbr3, Eda2r, Bicc1, Spi1, Cnksr1, Mmp3, Anxa2, Loxl1, Alox5ap, Mt1, Dpysl3, C1qb, Chi3l1, Baz1a, Pdpn, C1qa, C3ar1, Serpinb1a,
Capg, Nrbp2, Pros1, Fxyd6, C1qc, Mirg, Klf5, Lgmn, Ccn2, Tnc, Cdkn1a, Laptm5, Ms4a6d, Emb, Psat1

Study: GSE12049
